Organism: Homo sapiens
Source: Harmonizome dataset CMAP Signatures of Differentially Expressed Genes for Small Molecules
Set type: small molecule perturbation
Association: gene-small molecule associations by differential expression of gene following small molecule perturbation
Measurement: gene expression by microarray

Increased expression (99):
A4GNT, AAGAB, AGMAT, AHSP, ALPK1, APBA3, APOL2, BMP15, CACYBP, CDK5R1, CDKN1C, CEACAM5, CFLAR, CHRM3, CLCF1, DCTN1, DNAJB12, DNAJC4, DRC9, DUSP6, EGFR, EHMT2, ELL, EMC1, ENGASE,
FCGR2C, FFAR3, FOXG1, GIMAP5, GYPB, HHLA1, HNRNPA3P1, HOXC10, HPS1, IDS, IL1B, IL6R, IL9R, KCNH2, KCNK12, KCNMA1, LZTS3, MAPK8, MAPKBP1, MID1, MPL, MS4A1, MYOC, NCOR2, NCR2,
NFATC1, NGLY1, NIPAL2, NRF1, ODAD2, PAIP2B, PIK3R5, PLA2G6, PLAC1, POFUT1, PON3, PPP2R5B, PRKDC, SAPCD1, SCAI, SCAPER, SDC2, SETD4, SHFL, SLC12A4, SLC1A4, SLC35F5, SLC4A4, STMN1, TENT5C,
TGFBR1, THBD, TJAP1, TK2, TMC7, TMEM259, TMEM63A, TMT1A, TNFRSF25, TOR4A, TUBA3C, UBE3A, UNC93B1, USF2, USP34, VIPR2, WDR1, WSCD1, XYLT2, YIPF4, ZFP37, ZNF324, ZNF37BP, ZSCAN26

Decreased expression (97):
- DCAF17 (DDB1 and CUL4 associated factor 17)
- PIK3R2 (phosphoinositide-3-kinase regulatory subunit 2)
- ZMYM3 (zinc finger MYM-type containing 3)
- SP1 (Sp1 transcription factor)
- ADAM15 (ADAM metallopeptidase domain 15)
- ICE2 (interactor of little elongation complex ELL subunit 2)
- ZNF654 (zinc finger protein 654)
- HP1BP3 (heterochromatin protein 1 binding protein 3)
- PLA2G10 (phospholipase A2 group X)
- FBXO22 (F-box protein 22)
- INCENP (inner centromere protein)
- ATAD5 (ATPase family AAA domain containing 5)
- NUDT6 (nudix hydrolase 6)
- GNA13 (G protein subunit alpha 13)
- ZNF574 (zinc finger protein 574)
- TNK1 (tyrosine kinase non receptor 1)
- FOCAD (focadhesin)
- TRAF2 (TNF receptor associated factor 2)
- ATG7 (autophagy related 7)
- TNFSF13 (TNF superfamily member 13)
- KCNN4 (potassium calcium-activated channel subfamily N member 4)
- PCNX4 (pecanex 4)
- ZNF571 (zinc finger protein 571)
- CHKB (choline kinase beta)
- LNPEP (leucyl and cystinyl aminopeptidase)
- ARHGEF16 (Rho guanine nucleotide exchange factor 16)
- IRF1 (interferon regulatory factor 1)
- FGD1 (FYVE, RhoGEF and PH domain containing 1)
- PLEKHM2 (pleckstrin homology and RUN domain containing M2)
- EAF2 (ELL associated factor 2)
- TGFB3 (transforming growth factor beta 3)
- SEMA4D (semaphorin 4D)
- MATK (megakaryocyte-associated tyrosine kinase)
- LHPP (phospholysine phosphohistidine inorganic pyrophosphate phosphatase)
- BUB1B (BUB1 mitotic checkpoint serine/threonine kinase B)
- CIDEC (cell death inducing DFFA like effector c)
- ORAI3 (ORAI calcium release-activated calcium modulator 3)
- ERCC4 (ERCC excision repair 4, endonuclease catalytic subunit)
- SUV39H2 (SUV39H2 histone lysine methyltransferase)
- ACTG2 (actin gamma 2, smooth muscle)
- EPN2 (epsin 2)
- CLUHP3 (CLUH pseudogene 3)
- MNX1 (motor neuron and pancreas homeobox 1)
- MYH9 (myosin heavy chain 9)
- KIAA0894
- CAPG (capping actin protein, gelsolin like)
- TRAPPC2 (trafficking protein particle complex subunit 2)
- CWC25 (CWC25 spliceosome associated protein)
- NDRG4 (NDRG family member 4)
- FBXO31 (F-box protein 31)
- TCTN1 (tectonic family member 1)
- EPHA2 (EPH receptor A2)
- LIG4 (DNA ligase 4)
- PACS1 (phosphofurin acidic cluster sorting protein 1)
- HPS5 (HPS5 biogenesis of lysosomal organelles complex 2 subunit 2)
- MAP3K2 (mitogen-activated protein kinase kinase kinase 2)
- GALNT14 (polypeptide N-acetylgalactosaminyltransferase 14)
- GNG4 (G protein subunit gamma 4)
- ITPKB (inositol-trisphosphate 3-kinase B)
- ZNF35 (zinc finger protein 35)
- PER3 (period circadian regulator 3)
- OSMR (oncostatin M receptor)
- CST6 (cystatin E/M)
- RPAP1 (RNA polymerase II associated protein 1)
- ASAP1 (ArfGAP with SH3 domain, ankyrin repeat and PH domain 1)
- NDE1 (nudE neurodevelopment protein 1)
- VGF (VGF nerve growth factor inducible)
- ID3 (inhibitor of DNA binding 3)
- RNPEPL1 (arginyl aminopeptidase like 1)
- PTPRE (protein tyrosine phosphatase receptor type E)
- CNPY3 (canopy FGF signaling regulator 3)
- MICALL2 (MICAL like 2)
- STARD5 (StAR related lipid transfer domain containing 5)
- SCYL2 (SCY1 like pseudokinase 2)
- IL15RA (interleukin 15 receptor subunit alpha)
- PTPN13 (protein tyrosine phosphatase non-receptor type 13)
- PTPN3 (protein tyrosine phosphatase non-receptor type 3)
- TOMM22 (translocase of outer mitochondrial membrane 22)
- TRMT13 (tRNA methyltransferase 13)
- GTF2H2B (general transcription factor IIH subunit 2B (pseudogene))
- METTL8 (methyltransferase 8, tRNA N3-cytidine)
- PDK1 (pyruvate dehydrogenase kinase 1)
- ABCA11P (ATP binding cassette subfamily A member 11, pseudogene)
- OLFML2A (olfactomedin like 2A)
- BEX4 (brain expressed X-linked 4)
- FRS2 (fibroblast growth factor receptor substrate 2)
- DEAF1 (DEAF1 transcription factor)
- ZNF442 (zinc finger protein 442)
- SMARCAL1 (SNF2 related chromatin remodeling annealing helicase 1)
- TAGLN (transgelin)
- GNG7 (G protein subunit gamma 7)
- MORC3 (MORC family CW-type zinc finger 3)
- ARRB1 (arrestin beta 1)
- GMEB1 (glucocorticoid modulatory element binding protein 1)
- GTF3C5 (general transcription factor IIIC subunit 5)
- AAAS (aladin WD repeat nucleoporin)
- OR7E47P (olfactory receptor family 7 subfamily E member 47 pseudogene)

Gene set: amprolium-1479
